Organism: Homo sapiens
Source: Enrichr library LINCS L1000 Chem Pert
Set type: genes differentially expressed after treatment with a drug or compound
Resource: https://clue.io/

Up-regulated or higher (54):
JPT2 HLA-DRA EP300 CCL25 DHRS9 APMAP DICER1 COQ8A ATG3 ENPP1 ASRGL1 CLN3 AOX1 ERLIN1 LOXL1 AGK ASMTL KIRREL1 ERAP1 HEMK1 CTF1 ATP2C1 HNRNPH2 CORO1A MPC2
C11orf71 MELK PCDH7 PHGDH TMEM230 GAS2 ADH5 HLA-DOA PYCR1 HADHA TRAPPC3 CDC14B HNF4G PKP3 CYLD ACO2 HSP90B1 ELAC2 CEP76 SH3BP5 CD81 ANKRD12 ABCA1 CDHR1 STIMATE
PTK2B BNC2 NCKAP1 CREM

Down-regulated or lower (46):
ADRB3, ALOX5AP, ANK2, ASAP3, ASB1, ASCL1, ATF5, ATP2A3, BCL7A, CACNA1I, CDK10, CLCNKB, CLUL1, CNIH1, CRYZL1, DAAM2, DLEC1, ECEL1, EDA2R, EGFR, HROB, ICAM3, IPO13, ITGA2B, KIF14,
KRT31, LPCAT4, MYL9, NRSN2, OXCT1, PFKL, RAI14, RNMT, RREB1, SOX11, WNT7A, WSB2, ZNF148, ZNF274, ZNF821, ZNF83, ZNF839, ZNF84, ZNF862, ZP2, ZRSR2

Gene set: CPC014 HEPG2 6H-BRD-A25337146-10.0
